NOX1 knockdown 96h HT29
Homo sapiens, Enrichr library L1000 Kinase and GPCR Perturbations

Set type: genes differentially expressed after knockdown, knockout, mutation or overexpression of the named gene
Resource: https://clue.io/

Up-regulated or higher (300):
ITGB3BP, KLRK1, GJA8, MYCL, NKRF, MC2R, MED27, SEMA4F, ACTR5, PTMA, MYO1C, B4GALT7, RORA, GNB1L, CNPY3, ART1, PSME2, TAF9, TCP11L1, FYN, TMED9, FGB, PNPLA6, SERPINA4, MBD2,
ZKSCAN5, RPL24, HS2ST1, CRYBB2P1, CCDC25, HIVEP1, STAT5A, GFRA2, INPPL1, SIGLEC7, WDCP, CR1, TCF20, SH2D3C, HAP1, NHLH1, KIF17, TNP1, FAM174B, EXOSC5, ZNF335, MCPH1, CAB39L, SOAT2, SPART,
REXO4, CHRNE, CCL16, IPO4, GSTZ1, OCLM, DMXL1, NADK, USP25, TINF2, TUBB1, RIOK3, OR1F1, TNR, HLX, SYNJ2, RPS2, VPS50, DIABLO, FOXD2, FLJ20712, LOC100130741, NSFL1C, LRTM1, PCDHB3,
APOL5, CYRIB, HECA, TMEM186, TMEM51, TAS2R16, DLEC1, ENO1, MCOLN3, LIPE, PCNX2, CGRRF1, CCT8L2, NYX, TKFC, FASLG, TWNK, FSCN3, CAPN6, BLTP3B, COPE, RIPOR1, ARHGEF5, EFCAB6, EYA3,
SLC35F5, CYBC1, KIR3DL3, SSX3, CFAP45, RBCK1, RGS16, TAAR2, IFNA17, SLC31A1, ZSCAN32, SLC6A5, LINC01565, MAPK8, MADD, MAPKAPK5-AS1, LZTS1, CHTOP, CFAP74, GRIN2B, S100G, GABRR2, TNKS2, PBX2, P2RX7,
GRINA, RUBCN, SGK2, PMVK, KRT16, CSNK2A1, OXR1, TAC3, ZNF273, CXCR1, SGSH, DKFZP434A062, C3orf36, GAST, GAD1, RGSL1, EMC3, NUP160, MEPE, LOC729164, IL5RA, VPS11, MYBBP1A, CD300C, SULT2A1,
PDE3A, GAN, USP46, KIR2DL1, PCDHB1, STUB1, FAM163A, BRD4, SSX7, KLRC3, ZKSCAN3, SCAND2P, WHR1, EDA, TLX1, EBNA1BP2, EXD3, PRSS12, KCNJ5, GPR6, AVPI1, RRP8, STAM2, PABPC1, TESMIN,
GGPS1, MAP2K5, IGHG1, AGAP2, PLD2, CD180, HIVEP3, CHST10, PRLR, RINT1, GMPPA, PPAN, TCOF1, AVIL, TTLL12, XKR8, GPT, STK3, ZFHX2, ACAD10, RASAL1, CDKL2, RRH, KCNG2, HRH2,
VPS37B, LDHC, SLC25A1, DAZAP1, ITGAX, PLEKHA1, ADRB3, IKZF1, PPID, CFP, DENND4B, PFAS, HACL2, GADD45GIP1, ARHGAP45, MED7, ABCB11, SMCP, FGF22, GPNMB, NDUFA7, MAP2, ENTPD2, KLRG1, KRT38,
CUL5, POLR2L, CLMN, CYP27A1, RPL19, RITA1, SEC24D, MSH3, GABRB2, MOB3B, MCOLN1, RGS9, LAPTM4A, CABP5, SLC9A5, GBX2, SGSM3, ING4, IRF5, C6orf15, KCNJ9, SEMA7A, SYT12, THRB, TRIT1,
FEV, CD3G, SSBP2, KCTD7, TRIM17, FGF21, CLK2, EIF3H, CCDC134, ARR3, HGH1, CHRNA10, KLF15, RPS8, DKFZP434C153, GGT5, ZSCAN9, ARHGAP17, IBA57, RHBDD3, OSGEP, RNF185, PCSK2, CACNA1I, IL9,
NPAS2, PCDHA5, MRM1, CCDC30, TPT1P8, UBXN6, ZNHIT6, RAB2A, P3H1, IFNA10, KRT9, GAS2L1, ULBP1, PKDREJ, LAMB2, TEX13B, ZSWIM1, HTR6, TAPBP, SLC10A1, GFER, USP47, YIPF5, KDM4B, BCAM

Down-regulated or lower (300):
GPR27 GABRA6 UBE2I TEX10 YES1 TECPR2 RAB32 LCOR CACNB4 GRIP1 AKAP17A SLC67A2 ARL3 TRPC3 DGKE LINC01587 DDX23 CA8 LECT2 TONSL CARD9 EPPIN CLCNKB ZRSR2 RPS20
ACAT1 TBC1D12 CLEC4M RNGTT SCAMP1 RFXAP DDB2 SNHG20 INPP5E IFT20 ADRM1 STRAP IL6 PART1 STX3 SORBS1 ACYP1 SP110 MKRN3 KRT8 COPS7B DLGAP1 FGF7 TUBG2 ABHD18
CPEB3 HADH DGKQ PAM GABPB1-IT1 OS9 KIF2C GTF2A1 SFI1 RIF1 TUBGCP5 SLC25A30 ZFP37 OR3A2 DERA MINDY3 GRK3 LTA MFN2 HEPH MRM2 SPACA1 HTR7P1 ANKRD36BP2 PLEC
CRYGC TMEM50A ZNF587 MACF1 JPT2 ATP6V0D1 ADCY1 CDCA3 PPIA ZNF460 AKT2 GPSM3 RPS3 FAABTP ALPL TMOD2 SH3YL1 MAP3K12 DHX34 CCNB1 EPB41L4A LRP1B CRCP TRAPPC3 ADCY9
CYP2R1 ANKRD34C YY2 B4GALT6 ATP7A SMAD6 AQR EIF3A CNIH4 ZBTB33 IFT56 H2BC15 BACE1 MOCS3 IL19 RRN3P1 TNNI3K SNPH LSM5 CDKN2B TNIP1 RGS12 MFGE8 LOC100130331 TMEM115
HIP1 KIN BRCA2 TM2D1 PXN TAF7L ADGRG1 ZSWIM8 TXLNG VPS4B TRAF3 ACTMAP MRPL44 KCNK10 GYPE ATP5F1C KCTD2 GIPR NSD2 NFU1 KIF11 CHEK1 ZKSCAN1 CHRNA9 PRKN
HSD17B10 RIMS1 FERMT1 GRIN2C GALT FOXL1 SLC9A7 RRN3 NRXN1 ATP5PF RPS2P45 CDK13 IDUA BCL2L14 NEMP1 HARS1 PTCD2 PRODH2 BUB1 MDM2 FAM131B GPR68 NTN3 NR2C1 PPCS
LBX1 FUBP3 ELP5 SLC2A4 TRIP13 EPB41L5 AVPR1B FBXO28 USP11 HES2 PRDM12 MAST4 EVI5 PCDHGA9 NUP37 TEDAR NR2F6 AGER ZBTB6 NEU2 KIAA0319L SERTAD2 GNAI3 SMYD2 IREB2
LHFPL6 BABAM1 ATP10B COXFA4 ZMYM4 PDPR LMF2 CCDC33 ZBED4 PLOD2 VHL TAPBPL SH3PXD2A ZW10 C9orf40 EPN3 ACAD8 LY6G6D PPARA KCNJ14 GOLGA2P5 POPDC2 ADPRH BTG4 FTSJ1
PRPSAP1 ZNF287 SLC7A10 GAPDH ADRB1 F2RL3 VSX1 TRRAP ADAMTSL2 PSMD11 SPATA1 CTDSP2 TM7SF3 PKD2L2 ADRA1A SPR SLC38A12 MLXIP ERLIN2 TGOLN2 MTMR8 JAK3 KCND1 MAD2L1 SREK1IP1
TBC1D29P H2AX SLC26A4 TPT1 ELAVL2 AP4E1 BET1L PHF2 YLPM1 NUDCD3 PNLIP CNNM4 H2BC14 TAFAZZIN MEX3D TRMT9B ACTR8 MBTPS2 CDKN2A RPA2 POLR2J4 HTR2A SEMG2 DKK2 PBRM1
MYEF2 MTNAP1 DGKZ HIPK3 MTNR1B GRK4 DCLRE1B FAM168B MLLT1 S100A5 H2AZ1 ERC2-IT1 ETV3 CFTR DLX4 LHCGR LMCD1 IL15 SIGMAR1 HNRNPH1 KIR3DX1 VAMP8 MAGEB4 PCDHA2 GRIK1
